FHL2 (DataSet_03_076)
Homo sapiens, KnockTF

Method: differential expression after knockdown or knockout of a transcription factor or cofactor; direction is not given

Most changed genes, in the source's order (500):
LMO2, FABP2, CD69, FN1, AZGP1, ACP3, SLC15A2, KRT6C, FCER2, INPP4B, TRO, SCN1B, FOS, NMI, IL1RN, ECM1, FMOD, ST6GALNAC1, SLC12A1, NPPC, PEG3, RNASEL, OSR2, MAP3K8, ATP2B1,
H2AC13, TGIF1, KCNAB1, NUP58, BTD, APOD, LGALS8, ZIC2, CYP1A1, GSTA2, MALT1, PHLDB2, PRKAR2B, NUCB2, PKIB, RHOU, TMPRSS2, SERPINI1, CRIP1, MYOZ1, IGFBP3, KCNAB3, GNB4, ARG2, EGR3,
HES1, DDC, EIF2S2, ST3GAL1, SERPINB5, KLK2, AKAP12, CCNG1, ATP11A, COL5A2, IDH1, CAV1, ATP1B1, MUC20, LRRC31, TRIM36, SQSTM1, ZNF177, OXTR, NEFL, DPYSL2, INPP5D, ALDH2, CLU, MID1,
CYP3A4, NAIP, WWTR1, COL4A1, ACTG2, F2RL1, EFNA5, SOD3, GOLIM4, PHLDA2, INPP5A, ADAM9, ENO2, TARP, MX2, AGPAT2, IGF1, CTSB, LIG1, CYP3A7, SUSD6, PAM, NFKBIA, CYP7A1, SELENBP1,
RALB, MERTK, NFIX, DTL, FHL2, CTH, KDELR3, CD302, STK39, CPD, GSTM3, EFNB1, KIF20A, ABCC4, PTPN21, CA12, H2AC6, COMT, JUN, ADSS2, CDC6, ITGB5, CRYZ, IMPA1, BCHE,
SMS, NPC1, TSNAX, RPS6KA3, PTPRR, CYP19A1, GADD45G, AKR1C1, CCNA2, CFHR4, EXO1, ACADM, HSPA2, TIMP1, MYC, CYP1A2, PGM3, RB1, GSTT2, LASP1, PSMC3IP, CYP11A1, TUBGCP3, SPP1, ZNF148,
LPP, DBI, ZSCAN26, COLEC12, SMARCA2, MACROD1, PDE4A, RBM6, LRPAP1, GABRB3, H3C10, GATA2, MT1B, ABCC1, GCSH, MATN2, SLC20A2, KYNU, LRBA, APP, MME, EPHA1, SFRP1, TMED2, PTCH1,
GSR, CENPQ, IL13RA1, SPDL1, ZNF267, PTPN12, CDC25C, LCP1, ARPC1B, TRPC1, CCNC, MTHFR, APOBEC3B, STAT3, ACKR3, ANXA4, HPRT1, RAB8A, SLC16A6, PPP2R1B, RHOH, MOCOS, PLPP1, NMB, ADARB1,
KAT2B, CCND1, SOCS2, TOB1, TRIM45, SUOX, PIK3CB, TNFAIP8, HIP1, BMPR1B, STS, KDM5D, MEIS1, TNRC6B, MXI1, SDC4, FUCA1, NFKB1, HIBADH, CREM, AGR2, GLI3, CENPE, JADE2, CCNG2,
EXTL2, CCL5, ELF3, OCLN, MBTPS1, CLDN8, DSCC1, LRRN1, RHOB, AKR1D1, HEY1, ABCG1, UAP1, GSN, PGF, RAP1B, STAM, NCKAP1L, ACAT1, FAS, ACO1, MXD1, AKR1C3, ATF3, ICAM3,
HOMER2, MTDH, MCCC2, DDB2, IL11, RASA1, DLX1, PPFIBP1, MPZL1, PCSK6, CXADR, RIPK4, PCTP, SORD, ROR1, SPATC1L, GPR158, GCHFR, EFCAB6, ACAD8, IFNGR2, BRCA1, PLA2G4A, ZNF76, CEBPD,
PCDH11X, CDKN1A, C1orf116, TCF7, HSD17B6, ALDH1A3, SLBP, H2AZ1, ABI2, FKBP4, OTUD4, GET1, CREB3L2, OPRK1, NAT1, NCOA2, B4GALT1, TRIM35, DDR1, SMARCC1, RAB27A, SYT1, KLF4, AMD1, CSTB,
GHR, TCF4, DHRS2, FKBP5, RRP7A, CAMKK2, SRD5A3, CALD1, NUDT4, SREBF1, LMAN1, LATS2, MSH3, GSTZ1, CREB3, PATZ1, SYNJ1, GCG, ADH5, NFIL3, HMBS, RAB6A, PPIB, CACNB3, UBE2E2,
ST13, HLTF, PLCB4, IL6, IPO5, USP10, ZBTB16, C9, HSD17B4, ARL3, SDK1, DNAJC3, ACHE, MDH1, COMMD1, LIFR, NDRG1, SLC22A3, LRRC14, GRB14, SCNN1A, TLE1, RAD54L2, SMARCD3, TARBP1,
PTPRM, PPM1K, DCAF6, CDC27, ELL2, CD59, SERPIND1, RIPK1, NME3, IRF2, SART3, CDC37, DUSP4, LOX, SMAD3, THOC1, MAP3K10, SGTA, SSBP2, DNAJB1, KAT5, TRA2B, CROT, PPP3CB, TRIM11,
FOXK2, SUMO3, C1orf21, CBX3, ERI2, DSC2, ABCA5, PACSIN2, EPHB4, USP14, HSP90AA1, WDHD1, RCHY1, MGMT, CAPRIN1, MKRN1, CNP, S100A11, GSK3B, ETV1, PRDX3, HNRNPF, UGDH, CSN3, NCK1,
HIPK3, TFG, KLF5, HOXC13, STUB1, ABHD2, PDIA5, TRPV6, SOX4, COPS7A, HS3ST1, GNL1, RNASE4, HLA-E, SORT1, MAPK8, RAD54B, NDUFA12, TAGLN, HMGCR, HSPA5, TEAD4, C4B, EXT1, LPGAT1,
EDA, RPS6KA1, RELN, MDM2, IGFBP6, EIF3I, GCLM, ERO1A, SS18, TSG101, WRN, RECQL, PAQR9, RHOA, FEZ2, GAK, CRY1, TRAM2, PRKD1, PIK3R1, TCL1A, DDT, IDE, HSD17B3, NUBP1,
ODC1, CTDSP2, PDE9A, EAF2, DNASE1L3, IDI1, PRDX1, PKN1, MAPK6, DYNLT3, SNX1, DDX5, SRSF2, CCNF, SNRK, EIF5B, MEF2A, AGL, SMARCC2, LOXL2, SVIL, MYCN, XPC, RAD9A, KLK3,
FBXW2, HSD3B1, GPC1, TBP, SKIL, CLDN12, ATP6V1A, CEACAM5, UBE2K, SRP19, PDC, ATP2A1, ASRGL1, TRPS1, MICAL1, ACTN2, SLC12A2, DYNLL1, SNTA1, PML, NONO, PA2G4, CTNNB1, SNX19, RNF182
